Organism: Homo sapiens
Source: Harmonizome dataset LINCS L1000 CMAP CRISPR Knockout Consensus Signatures
Set type: gene perturbation
Association: gene-gene associations by differential expression of gene A following perturbation of gene B
Measurement: gene expression by L1000 assay

Increased expression (250):
CXCL1, GAPDH, HSPA1A, PRDX2, VCAM1, PLAT, MAP7, FASN, SCG5, SFN, GNA11, GOLM1, KAZN, CD320, CA12, NRIP1, SLC6A8, MRPS2, LRIG1, SLC27A3, HMGB2, S100A9, TIMM22, TUBB6, CKS2,
CXCL3, RGS1, CCNB1, REG1A, SLC37A4, REG3A, C2CD2, CXCL6, NBPF10, CXCL14, BANK1, CXCL5, CDC45, PMP22, GINS2, TOX3, ISL1, EFHD2, HMG20B, MCM5, OLFM4, S100A2, TPD52L2, AKR7A2, DEFA5,
GRIA2, GPI, RPA3, PHGDH, SUV39H1, PFKM, SLC44A4, MMP1, RPS6KA1, ITGAE, CDKN2C, XIC, TUBB4B, OGFOD3, CEACAM8, CHMP6, AKR7A3, MMP9, IL17RB, RBL2, SI, CDC20, CD72, PTPRD, ANPEP,
CLCA1, PRKCZ, RBM14, TFF3, CDCA4, CXCL8, DEFA4, COPS7A, CXCL2, MRPL12, DDX11, POLE2, COMMD4, VPREB3, DNM1L, CA2, EIF4G1, DDAH1, HNRNPA2B1, NBL1, DMBT1, TMEM158, H2AZ1, SLC2A4RG, ZBTB18,
HTRA1, GPR18, ECI2, REG1B, MEIS1, RERE, MAB21L2, CHST2, MEX3D, NSL1, ECT2, SF3B3, SLC25A1, G3BP1, CALD1, P2RX5, NR2F6, VWF, ADCY2, DNALI1, PSRC1, RNASE1, MGAM, FOXM1, RPA1,
SMARCA4, DDX39A, PNMA1, PRC1, GREM1, PEX2, RFX5, TCL1A, MAD1L1, TUBB3, WASL, ZDHHC6, PCYT2, CROCCP2, DHRS11, SLC24A3, GNG12, CHGB, PBK, SUCLG2, AMDHD2, RGS5, SPARCL1, ANP32E, UGCG,
GALNT10, BTK, FGL2, DCK, ASB13, WSB1, INSIG1, SERPINB4, SETD6, PDIA3, PENK, TRMT5, CCL8, POLD2, EGR1, CST7, LRP2, XYLT1, LAMP5, TRIP13, RBPMS, STOML2, FBXO11, SLCO4A1, ARPP19,
UXT, TUBB2A, EGR3, PTBP2, ACTL6A, SNRNP25, BPI, HSBP1, SFRP1, HMGB1, ABCF1, GRAMD4, FANCG, GTSE1, LUC7L3, CD19, CXCL13, NCAN, DYNC1LI2, NELFB, DEFA6, SNRPD1, TMEM109, EEF2, DPM3,
IL6, GRWD1, CENPM, ZCCHC14, SAMM50, ESPL1, TECR, HLA-DPA1, ACLY, ZWINT, CLEC10A, ABHD17A, XRCC6, NUP155, GOLGA8A, ERMP1, EPHX2, PAEP, TPI1, CBX1, SLC25A11, SETBP1, DCXR, ODC1, TENT5C,
SLC16A6, PAX5, PSMB3, STX8, GCNT1, CCL13, FBXO21, MAF, NUDCD3, S100A8, GPRASP1, GALNT12, ADGRL3, ARHGDIA, CHMP7, FUCA1, SDHC, MEPCE, PI3, CDHR5, NELFCD, EHMT2, HMOX1, TUBG1, SPAG6

Decreased expression (250):
ALCAM, TNNC1, ANXA1, FOLR1, NIBAN1, ISG15, DEFB1, LAMP3, AZGP1, TMEM45A, CDKN1A, FABP7, ATF3, ACTA1, DMD, TTN, MYBPC1, CYP4B1, DEPP1, PLCB1, BAX, BCAT1, TFAP2C, GPRC5A, FXYD5,
AREG, PALMD, FGG, CLIC5, CRYAB, NEBL, HTATIP2, CHAC1, RPS4Y1, MYO1C, EIF5A, H2BC5, DKK1, SEMA3C, CLEC2B, TRIM22, MYL2, LY96, RGCC, RUNX1, KLHL41, PMM2, ZMAT3, LCP1, SLN,
ID1, MB, IFIH1, TRIB3, IFI6, KLK10, DHRS7, CST1, PLSCR1, MBNL2, CAST, TNNC2, PSAT1, C4BPA, GAS2, MYL1, NRN1, PTGES, ST6GALNAC2, LGALS9, SERINC5, UCP2, PELI1, GRB14, WARS1,
SELL, IFI27, RAPGEF2, FRZB, SLPI, ELF3, SLC7A11, KLK6, TUFT1, CP, ECM1, ZNF185, KRT23, TBC1D8, MGLL, LYN, TARBP1, KLK8, SLC29A3, CTNNAL1, IFRD1, ADD3, THBS1, CEMIP, CD44,
RHOF, RPP38, SCNN1A, MAL, THEMIS2, CCNC, RELN, TCIRG1, SFTPA2, IFITM1, PADI2, CKM, SP110, FBXW7, MOXD1, SSR3, KLK11, FGA, SPINK1, SCEL, IFIT3, MMP7, CRYBG1, ITGB4, PODXL,
LAMB3, STEAP3, EPB41L4B, LRRFIP1, BAD, FDX1, OPTN, CLDN10, IRS2, KRT15, OAS1, CALB1, LY75, THBS2, UCHL1, IFI44, UBE2J1, IFIT1, LAMA3, NCK1, IL2RG, NCF2, MX1, YBX3, CDH1,
CSRP3, MZB1, MEF2C, KLK7, EIF2S3, DRAM1, DNAJB6, FHL2, PDHX, SOX10, LTA4H, TACSTD2, PIEZO2, OSBPL9, S100P, PTGER4, CHI3L1, INHBE, RRAS2, LUM, SEL1L, CTSS, MYOF, NFKB2, POLDIP2,
MAGEA3, CELF2, PCTP, COQ8A, DST, TCTA, DMXL1, FGFR1, IL10RB, ALB, IDH2, TAOK3, STAT1, FHOD3, RPS27L, SC5D, HOPX, GABARAPL1, CCN3, CTTN, CTBS, RBM47, SERPINA5, SYT1, HAL,
RCAN1, GYPC, PLBD1, SLC34A2, RBMS1, OXTR, MKNK2, DDX21, H2AZ2, KRT7, SEMA3B, STEAP1, POPDC3, WIPI1, HACD1, PSMB8, F3, IFI16, SOX4, NUDT4, MX2, PSAP, MYL11, COL1A2, PPP2R3A,
CCDC28A, HAMP, RAB9A, MXRA5, SOCS2, DCN, SERPINA3, TNNT1, ZIC1, RAP1B, ST3GAL6, HPGD, SAMD9, H1-2, CLEC11A, SLC38A2, TPD52L1, STC1, ATP6V1A, NCOA3, TCEA1, BCL3, RNASET2, PRKCH, SP140L

Gene set: SSTR4
somatostatin receptor 4. Somatostatin acts at many sites to inhibit the release of many hormones and other secretory proteins. The biologic effects of somatostatin are probably mediated by a family of G protein-coupled receptors that are expressed in a tissue-specific manner. SSTR4 is a member of the superfamily of receptors having seven transmembrane segments and is expressed in highest levels in fetal and adult brain and lung. [provided by RefSeq, Jul 2008] (NCBI Entrez Gene Database, 6754)
Link: https://ncbi.nlm.nih.gov/gene/6754
